# BRD-K72261386

Organism: Homo sapiens
Source: Harmonizome dataset LINCS L1000 CMAP Chemical Perturbation Consensus Signatures
Set type: small molecule perturbation
Association: gene-small molecule associations by differential expression of gene following small molecule perturbation
Measurement: gene expression by L1000 assay

Increased expression (177):
RBM47, NBPF10, DNAAF1, CCNO, FARP1, PGAP4, TSGA10, POMZP3, TSPYL5, FOXJ1, RNPEP, NPEPPS, RAB25, DNMT1, PARD3, DMD, IRF5, KHNYN, LAMA5, CLXN, ACVR2B, MYO10, RRAS2, IRS2, CHST2,
EREG, EPOR, KRT8, BCL2L2, PICALM, SETDB1, LDOC1, SLC7A1, SIRAL2, ADM, PDE9A, MGST2, AMIGO2, INSL4, ITGA3, LRIG1, ADNP, TESMIN, KYNU, AP1M2, CPOX, DNAI7, METTL25B, OGFRL1, KRT7,
CYP11B2, TPD52L1, ERMAP, TSPOAP1, ZHX3, CD1A, MUC5B, ERMP1, SINHCAF, S100A11, ZBBX, TJP1, RNF115, DUSP4, IL4R, PDE4B, EPB41L1, HLCS, MPI, TRPV6, PPP1R26, SLC20A2, PKP3, MYCBP2, LPXN,
CA9, USP24, LDHB, LRRC23, SCEL, DEPTOR, NLRP2, INAVA, NIPSNAP2, CEP68, ENTREP1, OXTR, PAQR4, DZANK1, IGLL1, CLDN8, MFSD6, SFMBT1, GABBR1, CSPP1, AGBL2, RPAP2, ALDH3A1, GPRC5A, TMEM231,
PTAFR, MLPH, SLC23A2, KCNJ6, EFCAB6, MPZL2, AKR1B1, MET, NOTCH4, CLCA4, MEAK7, SLC9A8, DLG5, ZNF33B, DNAH7, SMS, L3MBTL1, SLC5A7, GSTT2, SLC16A6, TMEM134, TBL1X, RPP38, RRAGA, PPP1R13L,
C1orf116, ADH7, ELOVL1, HIF1A, BCAR3, CTBP2, SYNGR3, HEG1, TM7SF3, CTLA4, DOCK9, STX4, ALDH3B1, HSPB7, KCNN2, IKBKB, ORAI3, FA2H, CD1B, SMARCD2, ST8SIA4, NOTCH3, TYK2, LMF1, GPR183,
MSMB, PPP1R9A, PFKP, SPDEF, U2SURP, IFNB1, NEK4, IQCE, MUC1, ZNF177, GRAMD2B, LALBA, LRRC8D, EHF, ACVR2B-AS1, NXN, PGM1, GCNT3, HEATR6, MCM3AP-AS1, CCDC91, ABCC1, ZNF239, RFPL3, VPS13D,
FOSL2, SLC22A14

Decreased expression (244):
ALAS1, CDO1, MFAP4, SEM1, H1-5, SPC25, ABCG5, SOWAHC, TTR, CENPE, HOXA4, COL2A1, PAX3, SERPIND1, CPB2, MMP2, H2BC14, FBLN5, CDC25C, NAT1, ETNK2, IL6ST, PITX2, AMBP, TAC1,
MTTP, PDPN, FKBP14, FABP1, SUCLG1, NCAPG, GPR153, PCK1, GPC3, SLC38A4, ISCU, GLT8D2, ARG1, SULT2A1, STK10, CHRNB4, ITGAV, TEX14, HSD11B1, UGT2B4, ORM1, CLEC1B, NTAN1, RETN, NAALAD2,
SERPINC1, KRTAP4-7, COL13A1, NR1I2, DKK2, HOXA5, APOC3, PMCHL1, LAGE3, F10, FMO5, SLC10A3, ABCB11, OTC, MBL2, SLC2A2, FAM3A, SIGLEC6, H2BC9, ELN, CRABP1, CFHR5, SMYD3, REEP1, CYP27A1,
ERVMER34-1, CEACAM21, H1-4, CPN2, F2RL2, PARPBP, F12, PRKACB, ACTN3, TMEM176A, MCUR1, PCOLCE, AGT, NEUROD1, DCC, TTPA, PROC, HJURP, ZNF24, DNAJC9, DACT1, MAT1A, CHEK2, MAGEL2, KIF20A,
DDR2, IL32, CYP3A4, PLG, SERTAD3, FBP1, UFSP2, HPR, ROCK2, GUCA1A, H2BC3, HOXA7, H2BC5, MAGED2, KCNQ2, RIOK2, EHHADH, SERPING1, BRSK2, AGXT, GGCX, BHMT2, PENK, ASIP, GAS2,
C9, WDCP, GPN3, H2BC17, POGLUT2, GFOD1, SLC5A12, ACOT8, CMKLR2, ABCC6, RBFOX1, FARS2, MFAP2, AADAC, P3H1, HOXA2, HMGCS2, FLRT2, POU1F1, ATRAID, OR1G1, KERA, HCRT, EPYC, HAO1,
F9, ELAC2, TUBB2B, SLC25A21, INTS12, SAP30L, SERPINF1, A1CF, KNG1, EMILIN1, PRG2, COL5A1, CHAT, RASL11B, UBE3B, KRTAP9-9, AVPR1A, MASP2, PTGDS, NES, OPN1SW, SLC67A2, DHFRP3, CCNK, APOA2,
KIF11, LPAR4, ARHGAP11A, PBK, TBCA, ANKRD40CL, CADM3, PTPRD, PRG4, TMEM106C, PRKG1, MEP1A, PAH, UPB1, TENM3, GDI1, IL33R, TXNL4B, PRMT8, PPID, CDR2, GLB1, F13B, SS18L1, CDC23,
SNX7, PRDM4, FAM110B, TDG, LOC730101, ADAMTS2, DRD4, TTC1, SDF2, CDH11, EGR4, SELE, APOB, DIAPH1, CCDC88C, MICU1, XPNPEP2, UGT2A3, ADAM7, F2R, LAMC3, CDHR5, GPC4, NAT8B, TM2D3,
RBM22, CAMP, CUL3, TBCC, PPP1R2, HP, CHI3L1, CACNA1G, APCS, UBE2N, EPHA3, RAB33B, CPNE6, SPATA6L, AP3S1, H2AC6, FRMPD1, ANO2, DNAJC8
